BRD-K08589866_OSI-906_SW948_6.0_h_10.0_um
Homo sapiens, Harmonizome dataset LINCS L1000 CMAP Signatures of Differentially Expressed Genes for Small Molecules

Set type: small molecule perturbation
Association: gene-small molecule associations by differential expression of gene following small molecule perturbation
Measurement: gene expression by L1000 assay

Increased expression (60):
- 1060P11.3
- A2M (alpha-2-macroglobulin)
- ADGRF5 (adhesion G protein-coupled receptor F5)
- ARL4C (ARF like GTPase 4C)
- ATF3 (activating transcription factor 3)
- CAMK2N1 (calcium/calmodulin dependent protein kinase II inhibitor 1)
- CAST (calpastatin)
- CD40 (CD40 molecule)
- CD55 (CD55 molecule (Cromer blood group))
- CD9 (CD9 molecule)
- CHI3L1 (chitinase 3 like 1)
- COLEC12 (collectin subfamily member 12)
- CST1 (cystatin SN)
- CXADR (CXADR cell adhesion molecule)
- CYP4B1 (cytochrome P450 family 4 subfamily B member 1)
- DIO1 (iodothyronine deiodinase 1)
- ENO2 (enolase 2)
- FAXDC2 (fatty acid hydroxylase domain containing 2)
- FGG (fibrinogen gamma chain)
- GREM1 (gremlin 1, DAN family BMP antagonist)
- HBB (hemoglobin subunit beta)
- HHEX (hematopoietically expressed homeobox)
- HSD17B6 (hydroxysteroid 17-beta dehydrogenase 6)
- IGFBP5 (insulin like growth factor binding protein 5)
- ISG20 (interferon stimulated exonuclease gene 20)
- ITGA8 (integrin subunit alpha 8)
- JUP (junction plakoglobin)
- LDOC1 (LDOC1 regulator of NFKB signaling)
- LPAR6 (lysophosphatidic acid receptor 6)
- MAOA (monoamine oxidase A)
- MEIS2 (Meis homeobox 2)
- MME (membrane metalloendopeptidase)
- MMP12 (matrix metallopeptidase 12)
- NCAM1 (neural cell adhesion molecule 1)
- NEBL (nebulette)
- NELL2 (neural EGFL like 2)
- NKX2-1 (NK2 homeobox 1)
- NRGN (neurogranin)
- PCP4 (Purkinje cell protein 4)
- PDE8B (phosphodiesterase 8B)
- PLIN2 (perilipin 2)
- PLPP3 (phospholipid phosphatase 3)
- PLXNB2 (plexin B2)
- POSTN (periostin)
- PTPRO (protein tyrosine phosphatase receptor type O)
- RCBTB2 (RCC1 and BTB domain containing protein 2)
- RNF128 (ring finger protein 128)
- RTN1 (reticulon 1)
- SELENBP1 (selenium binding protein 1)
- SLC5A3 (solute carrier family 5 member 3)
- SOCS2 (suppressor of cytokine signaling 2)
- SULF1 (sulfatase 1)
- TACSTD2 (tumor associated calcium signal transducer 2)
- TBXA2R (thromboxane A2 receptor)
- TFPI (tissue factor pathway inhibitor)
- TGM2 (transglutaminase 2)
- TIMP3 (TIMP metallopeptidase inhibitor 3)
- TPM4 (tropomyosin 4)
- TRIM2 (tripartite motif containing 2)
- ZMIZ1 (zinc finger MIZ-type containing 1)

Decreased expression (50):
- CST3 (cystatin C)
- CCNE1 (cyclin E1)
- CDC25A (cell division cycle 25A)
- TSPAN8 (tetraspanin 8)
- TNC (tenascin C)
- NUP98 (nucleoporin 98 and 96 precursor)
- SRPX (sushi repeat containing protein X-linked)
- RBMS1 (RNA binding motif single stranded interacting protein 1)
- ALDH18A1 (aldehyde dehydrogenase 18 family member A1)
- LDHB (lactate dehydrogenase B)
- UCHL1 (ubiquitin C-terminal hydrolase L1)
- PSAT1 (phosphoserine aminotransferase 1)
- TMEM97 (transmembrane protein 97)
- MECOM (MDS1 and EVI1 complex locus)
- PRSS2 (serine protease 2)
- MCOLN1 (mucolipin TRP cation channel 1)
- VCAM1 (vascular cell adhesion molecule 1)
- DNMT3B (DNA methyltransferase 3 beta)
- CXCL1 (C-X-C motif chemokine ligand 1)
- COL9A3 (collagen type IX alpha 3 chain)
- CKS2 (CDC28 protein kinase regulatory subunit 2)
- PI3 (peptidase inhibitor 3)
- RFK (riboflavin kinase)
- EFNB2 (ephrin B2)
- AKAP7 (A-kinase anchoring protein 7)
- RAD23B (RAD23 nucleotide excision repair protein B)
- HMGCS1 (3-hydroxy-3-methylglutaryl-CoA synthase 1)
- CXCL12 (C-X-C motif chemokine ligand 12)
- GNG11 (G protein subunit gamma 11)
- TLE1 (TLE family member 1, transcriptional corepressor)
- DDX39A (DExD-box helicase 39A)
- NDUFA8 (NADH:ubiquinone oxidoreductase subunit A8)
- IL6R (interleukin 6 receptor)
- KDELR3 (KDEL endoplasmic reticulum protein retention receptor 3)
- SET (SET nuclear proto-oncogene)
- FABP5 (fatty acid binding protein 5)
- CLU (clusterin)
- CYTL1 (cytokine like 1)
- FKBP11 (FKBP prolyl isomerase 11)
- ABCC4 (ATP binding cassette subfamily C member 4 (PEL blood group))
- LRRC59 (leucine rich repeat containing 59)
- SELL (selectin L)
- MSX1 (msh homeobox 1)
- NOLC1 (nucleolar and coiled-body phosphoprotein 1)
- KLF4 (KLF transcription factor 4)
- PTGDS (prostaglandin D2 synthase)
- PRMT1 (protein arginine methyltransferase 1)
- MAP7 (microtubule associated protein 7)
- ADGRA3 (adhesion G protein-coupled receptor A3)
- GOLM1 (golgi membrane protein 1)
